Gene list: BRD-K42748308_-666_MCF7_6.0_h_10.0_um
Species: Homo sapiens
Database: Harmonizome dataset LINCS L1000 CMAP Signatures of Differentially Expressed Genes for Small Molecules
Set type: small molecule perturbation
Association: gene-small molecule associations by differential expression of gene following small molecule perturbation
Measurement: gene expression by L1000 assay

Increased expression (7):
- DUSP1 (dual specificity phosphatase 1)
- LPAR1 (lysophosphatidic acid receptor 1)
- SESN1 (sestrin 1)
- ELK3 (ETS transcription factor ELK3)
- TF (transferrin)
- 1060P11.3
- GEM (GTP binding protein overexpressed in skeletal muscle)

Decreased expression (5):
- FOLR1 (folate receptor alpha)
- IFI27 (interferon alpha inducible protein 27)
- IGHD (immunoglobulin heavy constant delta)
- KCNJ16 (potassium inwardly rectifying channel subfamily J member 16)
- PLS3 (plastin 3)
